minocycline-5077
Homo sapiens, Harmonizome dataset CMAP Signatures of Differentially Expressed Genes for Small Molecules

Set type: small molecule perturbation
Association: gene-small molecule associations by differential expression of gene following small molecule perturbation
Measurement: gene expression by microarray

Increased expression (100):
- SYCP2 (synaptonemal complex protein 2)
- ZNF219 (zinc finger protein 219)
- NFKB2 (nuclear factor kappa B subunit 2)
- KPLCE (KPRP N-terminal and LCE C-terminal like protein)
- ZNF674 (zinc finger protein 674)
- CHAC1 (ChaC glutathione specific gamma-glutamylcyclotransferase 1)
- CASP5 (caspase 5)
- DDX6 (DEAD-box helicase 6)
- H1-3 (H1.3 linker histone, cluster member)
- COL10A1 (collagen type X alpha 1 chain)
- LIPE (lipase E, hormone sensitive type)
- IL1RN (interleukin 1 receptor antagonist)
- ENTPD2 (ectonucleoside triphosphate diphosphohydrolase 2)
- IBSP (integrin binding sialoprotein)
- KIF1C (kinesin family member 1C)
- SIRPB1 (signal regulatory protein beta 1)
- MAS1 (MAS1 proto-oncogene, G protein-coupled receptor)
- EMILIN2 (elastin microfibril interfacer 2)
- PRDX2 (peroxiredoxin 2)
- PLIN2 (perilipin 2)
- MTAP (methylthioadenosine phosphorylase)
- RTN1 (reticulon 1)
- CHRNG (cholinergic receptor nicotinic gamma subunit)
- SLCO1C1 (solute carrier organic anion transporter family member 1C1)
- KRT37 (keratin 37)
- CRHR2 (corticotropin releasing hormone receptor 2)
- ARHGAP44 (Rho GTPase activating protein 44)
- GATA4 (GATA binding protein 4)
- KSR1 (kinase suppressor of ras 1)
- GAS7 (growth arrest specific 7)
- CACNB1 (calcium voltage-gated channel auxiliary subunit beta 1)
- CLEC4A (C-type lectin domain family 4 member A)
- PROX1 (prospero homeobox 1)
- CLDN17 (claudin 17)
- RBFOX1 (RNA binding fox-1 homolog 1)
- TNFRSF11B (TNF receptor superfamily member 11b)
- DOCK9 (dedicator of cytokinesis 9)
- MUC8 (mucin 8)
- TBC1D22A (TBC1 domain family member 22A)
- KIF25 (kinesin family member 25)
- PEX5L (peroxisomal biogenesis factor 5 like)
- IGHG1 (immunoglobulin heavy constant gamma 1 (G1m marker))
- VEGFB (vascular endothelial growth factor B)
- LPAR4 (lysophosphatidic acid receptor 4)
- MAGEC3 (MAGE family member C3)
- RUNX1 (RUNX family transcription factor 1)
- CAPN9 (calpain 9)
- MASP1 (MBL associated serine protease 1)
- RNF126P1 (ring finger protein 126 pseudogene 1)
- ZCCHC14 (zinc finger CCHC-type containing 14)
- DGKA (diacylglycerol kinase alpha)
- IL23A (interleukin 23 subunit alpha)
- CACNG4 (calcium voltage-gated channel auxiliary subunit gamma 4)
- SLC9A3 (solute carrier family 9 member A3)
- N4BP2L1 (NEDD4 binding protein 2 like 1)
- UTS2 (urotensin 2)
- UTY (ubiquitously transcribed tetratricopeptide repeat containing, Y-linked)
- PPARD (peroxisome proliferator activated receptor delta)
- TBC1D2 (TBC1 domain family member 2)
- RFX2 (regulatory factor X2)
- AKAP8L (A-kinase anchoring protein 8 like)
- HSPA6 (heat shock protein family A (Hsp70) member 6)
- ZNF710 (zinc finger protein 710)
- CYTH3 (cytohesin 3)
- SLC9A7 (solute carrier family 9 member A7)
- ASPHD1 (aspartate beta-hydroxylase domain containing 1)
- KIF25-AS1 (KIF25 antisense RNA 1)
- MUC5AC (mucin 5AC, oligomeric mucus/gel-forming)
- PILRA (paired immunoglobin like type 2 receptor alpha)
- SEMA5A (semaphorin 5A)
- RYR2 (ryanodine receptor 2)
- DGKQ (diacylglycerol kinase theta)
- MTSS1 (MTSS I-BAR domain containing 1)
- CLPS (colipase)
- HIVEP3 (HIVEP zinc finger 3)
- GRAMD1C (GRAM domain containing 1C)
- VPS53 (VPS53 subunit of GARP complex)
- FAABTP (fatty acid amide binding transmembrane protein)
- AMPD3 (adenosine monophosphate deaminase 3)
- GOLGA8A (golgin A8 family member A)
- DRP2 (dystrophin related protein 2)
- NEUROD1 (neuronal differentiation 1)
- PIK3IP1 (phosphoinositide-3-kinase interacting protein 1)
- CSHL1 (chorionic somatomammotropin hormone like 1)
- LINC00115 (long independently transcribed non-coding RNA 115)
- LARP4B (La ribonucleoprotein 4B)
- ATF6B (activating transcription factor 6 beta)
- HESX1 (HESX homeobox 1)
- GPER1 (G protein-coupled estrogen receptor 1)
- PLAG1 (PLAG1 zinc finger)
- RPL7 (ribosomal protein L7)
- CHI3L1 (chitinase 3 like 1)
- WTAP (WT1 associated protein)
- CYLD (CYLD lysine 63 deubiquitinase)
- SUPT20H (SPT20 homolog, SAGA complex component)
- CNGB3 (cyclic nucleotide gated channel subunit beta 3)
- DACH1 (dachshund family transcription factor 1)
- BMP4 (bone morphogenetic protein 4)
- IGHM (immunoglobulin heavy constant mu)
- C5AR1 (complement C5a receptor 1)

Decreased expression (98):
- ZNF529 (zinc finger protein 529)
- SCAI (suppressor of cancer cell invasion)
- PLEKHM2 (pleckstrin homology and RUN domain containing M2)
- ZNF76 (zinc finger protein 76)
- TNFSF9 (TNF superfamily member 9)
- MANBA (mannosidase beta)
- ABHD18 (abhydrolase domain containing 18)
- SLC38A12 (solute carrier family 38 member 12)
- IKZF5 (IKAROS family zinc finger 5)
- CTSK (cathepsin K)
- MBL1P (mannose binding lectin 1, pseudogene)
- POMT2 (protein O-mannosyltransferase 2)
- PTK6 (protein tyrosine kinase 6)
- TSC22D4 (TSC22 domain family member 4)
- AEN (apoptosis enhancing nuclease)
- KCNJ2 (potassium inwardly rectifying channel subfamily J member 2)
- KIAA0894
- IL20RA (interleukin 20 receptor subunit alpha)
- PAK3 (p21 (RAC1) activated kinase 3)
- TIMM50 (translocase of inner mitochondrial membrane 50)
- RGCC (regulator of cell cycle)
- TUBA3C (tubulin alpha 3c)
- ZNF37BP (zinc finger protein 37B, pseudogene)
- LRRC37A3 (leucine rich repeat containing 37 member A3)
- CCT6B (chaperonin containing TCP1 subunit 6B)
- RNF19A (ring finger protein 19A, RBR E3 ubiquitin protein ligase)
- C14orf93 (chromosome 14 open reading frame 93)
- RPH3AL (rabphilin 3A like (without C2 domains))
- ZNF668 (zinc finger protein 668)
- MSANTD2 (Myb/SANT DNA binding domain containing 2)
- LPAR3 (lysophosphatidic acid receptor 3)
- MGC12488
- ZNF141 (zinc finger protein 141)
- UBTD1 (ubiquitin domain containing 1)
- ZNF639 (zinc finger protein 639)
- RPL23AP32 (ribosomal protein L23a pseudogene 32)
- ZNF197 (zinc finger protein 197)
- CYBRD1 (cytochrome b reductase 1)
- IL22 (interleukin 22)
- XRCC3 (X-ray repair cross complementing 3)
- VEZT (vezatin, adherens junctions transmembrane protein)
- OPA3 (outer mitochondrial membrane lipid metabolism regulator OPA3)
- SPTBN2 (spectrin beta, non-erythrocytic 2)
- PAK6 (p21 (RAC1) activated kinase 6)
- SLC18A2 (solute carrier family 18 member A2)
- RELB (RELB proto-oncogene, NF-kB subunit)
- CAND2 (cullin associated and neddylation dissociated 2 (putative))
- SLC25A10 (solute carrier family 25 member 10)
- OSMR (oncostatin M receptor)
- RGS20 (regulator of G protein signaling 20)
- CBL (Cbl proto-oncogene)
- KLF13 (KLF transcription factor 13)
- EDIL3 (EGF like and discoidin domains 3)
- TRAF2 (TNF receptor associated factor 2)
- SLC22A4 (solute carrier family 22 member 4)
- EPHA4 (EPH receptor A4)
- PPT2 (palmitoyl-protein thioesterase 2)
- GALNT14 (polypeptide N-acetylgalactosaminyltransferase 14)
- ZNF41 (zinc finger protein 41)
- SLC46A3 (solute carrier family 46 member 3)
- ZNF137P (zinc finger protein 137, pseudogene)
- MXD3 (MAX dimerization protein 3)
- KATNIP (katanin interacting protein)
- SLC25A23 (solute carrier family 25 member 23)
- SLC35C1 (solute carrier family 35 member C1)
- PRR16 (proline rich 16)
- SIRAL2 (SIR2 antiphage like 2)
- CLIP4 (CAP-Gly domain containing linker protein family member 4)
- ADAMTS3 (ADAM metallopeptidase with thrombospondin type 1 motif 3)
- PLXNB3 (plexin B3)
- ZNF747 (zinc finger protein 747)
- ETS1 (ETS proto-oncogene 1, transcription factor)
- PRR14L (proline rich 14 like)
- EXOSC1 (exosome component 1)
- SCN8A (sodium voltage-gated channel alpha subunit 8)
- NME5 (NME/NM23 family member 5)
- ZFP30 (ZFP30 zinc finger protein)
- BAHD1 (bromo adjacent homology domain containing 1)
- CRYBB2P1 (crystallin beta B2 pseudogene 1)
- ERMAP (erythroblast membrane associated protein (Scianna blood group))
- PLCD1 (phospholipase C delta 1)
- PDZK1 (PDZ domain containing 1)
- ETNK2 (ethanolamine kinase 2)
- ZFP69B (ZFP69 zinc finger protein B)
- TMEM132A (transmembrane protein 132A)
- CPNE7 (copine 7)
- MAP3K12 (mitogen-activated protein kinase kinase kinase 12)
- IL7R (interleukin 7 receptor)
- WDR18 (WD repeat domain 18)
- DDX31 (DEAD-box helicase 31)
- PLEKHO1 (pleckstrin homology domain containing O1)
- IFT54 (intraflagellar transport 54)
- IL4R (interleukin 4 receptor)
- TMEM8B (transmembrane protein 8B)
- DPF3 (double PHD fingers 3)
- ZNF408 (zinc finger protein 408)
- SYNE3 (spectrin repeat containing nuclear envelope family member 3)
- CDKL3 (cyclin dependent kinase like 3)
